Organism: Homo sapiens
Source: PTMsigDB
Category: sites that change under a treatment, curated by PhosphoSitePlus

Proteins with sites that go up (10):
- AKT1 (AKT serine/threonine kinase 1): S473 up; PMID 15084259, 16002410, 21532623, 15684397, 24819169
- FLI1 (Fli-1 proto-oncogene, ETS transcription factor): T312 up; PMID 19158279, 21321929
- GSK3B (glycogen synthase kinase 3 beta): S9 up; PMID 21532623, 15684397
- ITGB1 (integrin subunit beta 1): T789 up; T788 up; PMID 22940691, 19115199
- MAPK14 (mitogen-activated protein kinase 14): T180 up; Y182 up; PMID 15520018, 15684397, 17289590, 26959880
- PTK2 (protein tyrosine kinase 2): Y397 up; PMID 12531888, 22940691
- SMAD1 (SMAD family member 1): S206 up; PMID 17289590, 19914168
- SMAD2 (SMAD family member 2): S465 up; S467 up; S464 up; S245 up; S250 up; S255 up; PMID 9346966, 15520018, 9136927, 12145287, 8980228, 15731757 and 10 more
- SMAD3 (SMAD family member 3): S423 up; S425 up; S204 up; S208 up; PMID 15520018, 9380693, 12145287, 18032789, 19115199, 19345189 and 6 more
- SRC (SRC proto-oncogene, non-receptor tyrosine kinase): Y419 up; Y530 up; PMID 14720123, 16002410, 15899872, 25585026

Signature: TGF BETA
